# Characterization Extraembryonic Endoderm-Like Chemical GSE136824 1

Organism: Mus musculus
Source: Enrichr library RNAseq Automatic GEO Signatures Mouse
Set type: genes differentially expressed between conditions of a GEO RNA-seq study

Up-regulated or higher (250):
Mtcl1, Slc12a7, Hoxa1, Otud4, Nostrin, Axin2, Got2, Sema6d, Rbm47, Cdip1, Kit, Afdn, Stra6, Rab11fip5, Pdpn, Ralgps2, Ltk, Hnf1b, Cystm1, Mis18bp1, Shroom2, Epas1, Odf2l, Aldh5a1, Igf2bp2,
Slc35a3, Fam167a, Dcp2, Soat1, Spdl1, Nsmce4a, Cmtm4, Pspc1, Ccdc61, Lta4h, Hsdl1, Mthfd1, Mpzl2, Gdpd5, Ifi30, Zfp280b, Msh2, Msh6, Rfc4, Man1a2, Epb41, Bex4, Bend5, Sall1, Ccnf,
Chst15, Fut8, Atp1a1, Ercc2, Rnf128, Add3, Jade3, Jade1, Kif15, Slc51a, Gata4, Stoml2, Tuba4a, Arl6ip1, Arhgap12, Kdelr3, Jarid2, Incenp, Cdt1, Golga4, Ccnb1, Sult4a1, Pak4, Cep128, Mdh1,
Txndc12, Slc26a2, Taf7, Wdr76, Cobll1, Tgoln1, Xrcc2, Zfp966, Eml5, Tnks2, Camsap3, Pdgfra, Fndc3a, Tcf7l2, Peli2, Nup62cl, Hook1, Egln1, Gcnt1, Camta1, Gm14391, Cenpf, Mkrn2os, Pth1r, Tiparp,
Kctd3, Lamb1, Klf5, Pard6b, Chd7, Arhgap26, Ptpn21, Rars1, Sox13, BC017158, Fabp3, Zfp970, Map7, Lrp2, Macroh2a1, Mreg, B4galnt3, Bend4, Krabd3, Zfp609, Rps6ka1, Mcm7, Tle3, Lmnb1, Vrk1,
Myo10, Lsr, Ramp2, Xrcc3, Zbtb39, Saxo6, Ppp1r9a, Upp1, Galnt7, Mycn, Rif1, Cnot1, Xab2, Tnfrsf21, Socs3, Msl3, Arhgap19, Smim10l2a, Pafah1b3, Rffl, Shmt1, Ap1ar, Plch1, Tmem161b, Foxa2,
Timeless, Dusp9, Col4a1, Cox5b, Sall4, Pon2, Kif24, Wdhd1, Mdk, Paxip1, Larp1b, Ankhd1, Dsg2, Zbtb10, Cdk2, Rad54l, Dennd2a, Ark2c, Hsf2, Kif21a, Pou2f1, Myo6, Fbxl19, Hunk, Brca1,
Depdc5, Cep70, Tcf7, Slc38a1, Ripk4, Znrf2, Rundc3b, Lama1, Shf, Adamts9, Flt1, Fkbp4, Ap1g1, Brwd1, Podxl, Ppih, Gm4631, Ezh1, Bmp6, Uqcrfs1, Pitx2, Gmnn, Gm14403, Brca2, Atp13a3,
Pkp4, Bex1, Ticrr, Dock8, Bcar3, Fignl1, Pik3cb, Chd1l, Eif4ebp2, Imp4, Tmem144, Cd2ap, Peg10, Heca, Zfp704, Ezr, Maml3, Phc1, AI464131, Net1, Bcor, Gm14296, Zfp972, Stxbp2, Pold3,
Ppm1d, Pitx1, Igf2bp1, Tmem51, Arl4d, Ncoa3, Brwd3, Palb2, Ivns1abp, Fhdc1, Tpd52, Dyrk3, Mns1, Swt1, Sgsm1, Tedc2, Slc39a8, Cox17, Cdx2, Mybl2, Hic2, Hadh, Cdca8, Ipmk, Ints6l

Down-regulated or lower (250):
Wls Cfh Sardh Ltbp3 Chsy1 S1pr3 Ebf3 Osr1 Dlg4 Sptbn1 Vcl Gxylt2 Mxra7 Pcolce Tagln Rnf150 Emilin1 Arpc1b Sertad4 Timp2 Ccn4 Cdh11 Vasn Mtmr11 Tead3
Cnn2 Acta2 Stx2 Csf1 Nfic C1qb Ddr2 Loxl3 Csrp1 Col11a1 C1qa Metrnl Dpysl3 Fbln2 Rhob Fn1 Fgfr1 Cdon Cxcl12 Fkbp10 Sulf1 Tll1 Pbx1 Jph2 Matn2
Unc5b Trip6 Osmr Thbs3 Map1a Cdh10 Mfap4 Mmp23 Lrp1 Prnp Flna Adgrg6 Loxl1 Fam217b Ccl7 Mxra8 Chodl Snx7 Medag Egfr Ccdc8 Zcchc24 Col28a1 Col8a1 Cnn1
Masp1 Emp3 Olfml2b Mmp19 Actb Pigk Aebp1 Syne1 Runx1t1 Ehd2 Unc5c Cdh18 Ctxnd1 Capn2 Clip3 Foxp1 Man1c1 Syngap1 Olfml3 Il6st Tpm2 Rgma Tgfbi Col6a3 Col3a1
C1qc Rin1 Podn Psd3 Col12a1 Nab2 Il13ra1 Map2 Pcdh9 Afap1 Adam12 Ptgir Tbx15 Ltbp2 Sdc3 Prss23 Arap1 Wipf1 Sparcl1 Pls3 Rtl3 Cacna1g Ak5 Cyth3 Lox
Antxr1 Ctsk Fzd2 Crlf1 Phldb2 Dact3 Inka1 Tnc App Ldlrad4 Avpr1a Slit2 A630023A22Rik Jak1 Laptm4a Cspg4 Rsu1 Casp12 Fxyd5 Zfpm2 Flnc Sema3f Plec Ccdc80 Tns2
Synpo Itpripl2 Srpx Adamts2 Myl12a Postn Cpe Hgf Serpine1 Myo1c Plxdc2 Bgn Tspan11 Cd47 Efemp1 Ecm1 Rbms3 Adamts5 Emp1 Cdkn2b P3h3 Mrgprf Itga11 Fbln5 Tgfb3
Parva Fbn2 Ehbp1l1 Anxa3 Nexn Fat4 Tspan4 2310022B05Rik Col1a1 Adcy3 Mrc2 Pdgfrb Pmp22 Plekho2 Tnmd Mylk Styxl2 Il1rl1 Tln1 Lgalsl Cavin2 Larp6 Mmp14 S100a6 Cd248
Serpinf1 Rarg Smoc2 Map6 Col5a2 Adra1d Cyb5r1 Thbs1 Fcgrt Prrx1 Sema3a Vgll3 Axl Gpc4 Farp1 Clca3a1 Picalm Sec16b Lrrn3 Cavin3 Sh3glb1 Clmp Col1a2 Adamts12 Nek6
Acvr1 Pcdh7 Sting1 Efemp2 Gpx8 Thbs2 Angptl2 Col16a1 Sorbs3 Pappa Mical1 Ptn Acot2 Prkca Fosl1 Pde1a Cav1 Pcdh18 Dock10 Myl6 Six1 Nedd4 Fads3 Lrrc17 Pdlim5

Study: GSE136824
